# CRCGN010_HEPG2_24H:I16

Organism: Homo sapiens
Source: Harmonizome dataset Carcinogenome Chemical Perturbation Carcinogenicity Signatures
Set type: small molecule perturbation
Association: gene-small molecule perturbation associations by differential expression of gene following small molecule perturbation
Measurement: gene expression by L1000 assay

fenthion 2.69 um perturbation at 24 h in HEPG2 (Carcinogenome)

Increased expression (41):
- JADE2 (jade family PHD finger 2)
- CSK (C-terminal Src kinase)
- ABHD6 (abhydrolase domain containing 6, acylglycerol lipase)
- AMDHD2 (amidohydrolase domain containing 2)
- RPP38 (ribonuclease P/MRP subunit p38)
- CBR3 (carbonyl reductase 3)
- CXCL2 (C-X-C motif chemokine ligand 2)
- NR3C1 (nuclear receptor subfamily 3 group C member 1)
- E2F2 (E2F transcription factor 2)
- NR1H2 (nuclear receptor subfamily 1 group H member 2)
- CIAO3 (cytosolic iron-sulfur assembly component 3)
- VAV3 (vav guanine nucleotide exchange factor 3)
- EAPP (E2F associated phosphoprotein)
- CTSL (cathepsin L)
- EMP3 (epithelial membrane protein 3 (MAM blood group))
- KCNK1 (potassium two pore domain channel subfamily K member 1)
- CARMIL1 (capping protein regulator and myosin 1 linker 1)
- NOSIP (nitric oxide synthase interacting protein)
- HLA-DMA (major histocompatibility complex, class II, DM alpha)
- ANO1 (anoctamin 1)
- DYNLT3 (dynein light chain Tctex-type 3)
- PIH1D1 (PIH1 domain containing 1)
- CYTH1 (cytohesin 1)
- EPHA3 (EPH receptor A3)
- PGAM4 (phosphoglycerate mutase family member 4)
- HLF (HLF transcription factor, PAR bZIP family member)
- SIRT3 (sirtuin 3)
- EPN2 (epsin 2)
- GATA3 (GATA binding protein 3)
- INTS12 (integrator complex subunit 12)
- GABARAPL2 (GABA type A receptor associated protein like 2)
- KLF2 (KLF transcription factor 2)
- TSC22D4 (TSC22 domain family member 4)
- IKZF1 (IKAROS family zinc finger 1)
- PIPOX (pipecolic acid and sarcosine oxidase)
- CRLF3 (cytokine receptor like factor 3)
- PDLIM4 (PDZ and LIM domain 4)
- HLA-DRB3 (major histocompatibility complex, class II, DR beta 3)
- SLC27A5 (solute carrier family 27 member 5)
- VAPA (VAMP associated protein A)
- TREM1 (triggering receptor expressed on myeloid cells 1)

Decreased expression (45):
- PPP2R5E (protein phosphatase 2 regulatory subunit B'epsilon)
- CASP7 (caspase 7)
- IDH1 (isocitrate dehydrogenase (NADP(+)) 1)
- NGRN (neugrin, neurite outgrowth associated)
- FBXL12 (F-box and leucine rich repeat protein 12)
- TIMM9 (translocase of inner mitochondrial membrane 9)
- CCNB2 (cyclin B2)
- LSM5 (LSM5 homolog, U6 small nuclear RNA and mRNA degradation associated)
- ITGAE (integrin subunit alpha E)
- CDC20 (cell division cycle 20)
- ST6GALNAC2 (ST6 N-acetylgalactosaminide alpha-2,6-sialyltransferase 2)
- GNAS (GNAS complex locus)
- C2CD5 (C2 calcium dependent domain containing 5)
- LRPAP1 (LDL receptor related protein associated protein 1)
- CTSD (cathepsin D)
- CDC25B (cell division cycle 25B)
- CHEK1 (checkpoint kinase 1)
- PDHX (pyruvate dehydrogenase complex component X)
- ITGB1BP1 (integrin subunit beta 1 binding protein 1)
- NOTCH1 (notch receptor 1)
- RAI14 (retinoic acid induced 14)
- DDX3Y (DEAD-box helicase 3 Y-linked)
- FUT1 (fucosyltransferase 1 (H blood group))
- ZMIZ1 (zinc finger MIZ-type containing 1)
- MAP4K4 (mitogen-activated protein kinase kinase kinase kinase 4)
- EED (embryonic ectoderm development)
- PTPRK (protein tyrosine phosphatase receptor type K)
- DNM1L (dynamin 1L)
- FGF18 (fibroblast growth factor 18)
- GALNT3 (polypeptide N-acetylgalactosaminyltransferase 3)
- ST18 (ST18 C2H2C-type zinc finger transcription factor)
- KRT20 (keratin 20)
- CERK (ceramide kinase)
- CLTB (clathrin light chain B)
- APOBR (apolipoprotein B receptor)
- GADD45A (growth arrest and DNA damage inducible alpha)
- FNDC3B (fibronectin type III domain containing 3B)
- TXNDC9 (thioredoxin domain containing 9)
- NEUROD1 (neuronal differentiation 1)
- GDF15 (growth differentiation factor 15)
- PPP1R17 (protein phosphatase 1 regulatory subunit 17)
- PCNA (proliferating cell nuclear antigen)
- CDC50B (cell division cycle 50 P4-ATPase accessory subunit B)
- MISP (mitotic spindle positioning)
- INSM1 (INSM transcriptional repressor 1)
